CPC006 HA1E 24H-forskolin-10.0
Homo sapiens, Enrichr library LINCS L1000 Chem Pert

Set type: genes differentially expressed after treatment with a drug or compound
Resource: https://clue.io/

Up-regulated or higher (47):
- ABHD2 (abhydrolase domain containing 2, acylglycerol lipase)
- ACTL8 (actin like 8)
- ADCY9 (adenylate cyclase 9)
- ADRA1A (adrenoceptor alpha 1A)
- AGK (acylglycerol kinase)
- AK2 (adenylate kinase 2)
- APRT (adenine phosphoribosyltransferase)
- ARHGAP33 (Rho GTPase activating protein 33)
- ARHGAP35 (Rho GTPase activating protein 35)
- ASB8 (ankyrin repeat and SOCS box containing 8)
- ATP2C1 (ATPase secretory pathway Ca2+ transporting 1)
- AURKA (aurora kinase A)
- BBS4 (Bardet-Biedl syndrome 4)
- BHLHE40 (basic helix-loop-helix family member e40)
- BMAL1 (basic helix-loop-helix ARNT like 1)
- CALM1 (calmodulin 1)
- CASP6 (caspase 6)
- CCDC91 (coiled-coil domain containing 91)
- CDC14B (cell division cycle 14B)
- CHML (CHM like Rab escort protein)
- CLCA2 (chloride channel accessory 2)
- CNOT3 (CCR4-NOT transcription complex subunit 3)
- CTF1 (cardiotrophin 1)
- CYTH1 (cytohesin 1)
- DDX19A (DEAD-box helicase 19A)
- FZD9 (frizzled class receptor 9)
- HNRNPH2 (heterogeneous nuclear ribonucleoprotein H2)
- IFT74 (intraflagellar transport 74)
- IGHM (immunoglobulin heavy constant mu)
- IL16 (interleukin 16)
- KCNQ2 (potassium voltage-gated channel subfamily Q member 2)
- LHX1 (LIM homeobox 1)
- MAB21L1 (mab-21 like 1)
- MARS1 (methionyl-tRNA synthetase 1)
- NPY4R (neuropeptide Y receptor Y4)
- POU4F2 (POU class 4 homeobox 2)
- PRAMEF11 (PRAME family member 11)
- TALDO1 (transaldolase 1)
- TANC2 (tetratricopeptide repeat, ankyrin repeat and coiled-coil containing 2)
- TBC1D16 (TBC1 domain family member 16)
- TCP10L3 (t-complex 10 like 3 (pseudogene))
- TG (thyroglobulin)
- TMED10 (transmembrane p24 trafficking protein 10)
- TP53BP1 (tumor protein p53 binding protein 1)
- ZNF821 (zinc finger protein 821)
- ZNF83 (zinc finger protein 83)
- ZNF862 (zinc finger protein 862)

Down-regulated or lower (33):
- BID (BH3 interacting domain death agonist)
- ZNF329 (zinc finger protein 329)
- LHFPL6 (LHFPL tetraspan subfamily member 6)
- B3GALT1 (beta-1,3-galactosyltransferase 1)
- AKR1C3 (aldo-keto reductase family 1 member C3)
- CEP97 (centrosomal protein 97)
- ARID5B (AT-rich interaction domain 5B)
- ABCG1 (ATP binding cassette subfamily G member 1)
- AICDA (activation induced cytidine deaminase)
- LIMCH1 (LIM and calponin homology domains 1)
- FAM149B1 (family with sequence similarity 149 member B1)
- RFX5 (regulatory factor X5)
- GHRHR (growth hormone releasing hormone receptor)
- COL11A1 (collagen type XI alpha 1 chain)
- TMEM109 (transmembrane protein 109)
- CLDN7 (claudin 7)
- ARL4C (ARF like GTPase 4C)
- GNAT1 (G protein subunit alpha transducin 1)
- ANXA11 (annexin A11)
- TWF2 (twinfilin actin binding protein 2)
- TLE6 (TLE family member 6, subcortical maternal complex member)
- ARHGAP26 (Rho GTPase activating protein 26)
- PDE4DIP (phosphodiesterase 4D interacting protein)
- DRAM1 (DNA damage regulated autophagy modulator 1)
- XBP1 (X-box binding protein 1)
- SH3BP5 (SH3 domain binding protein 5)
- ERLIN1 (ER lipid raft associated 1)
- PTPRO (protein tyrosine phosphatase receptor type O)
- RAB15 (RAB15, member RAS oncogene family)
- BHMT2 (betaine--homocysteine S-methyltransferase 2)
- MAU2 (MAU2 sister chromatid cohesion factor)
- MRPL15 (mitochondrial ribosomal protein L15)
- CPS1 (carbamoyl-phosphate synthase 1)
